LJP005 PC3 24H-ruxolitinib-10
Homo sapiens, Enrichr library LINCS L1000 Chem Pert

Set type: genes differentially expressed after treatment with a drug or compound
Resource: https://clue.io/

Up-regulated or higher (37):
- ABCC5 (ATP binding cassette subfamily C member 5)
- ABHD6 (abhydrolase domain containing 6, acylglycerol lipase)
- ACP5 (acid phosphatase 5, tartrate resistant)
- ADGRG2 (adhesion G protein-coupled receptor G2)
- AKR1B10 (aldo-keto reductase family 1 member B10)
- CASP10 (caspase 10)
- CAV1 (caveolin 1)
- CCL20 (C-C motif chemokine ligand 20)
- CD55 (CD55 molecule (Cromer blood group))
- CD74 (CD74 molecule)
- CTSS (cathepsin S)
- DAPK1 (death associated protein kinase 1)
- ENPP1 (ectonucleotide pyrophosphatase/phosphodiesterase 1)
- FA2H (fatty acid 2-hydroxylase)
- FCGR2B (Fc gamma receptor IIb)
- GCNT3 (glucosaminyl (N-acetyl) transferase 3, mucin type)
- GPNMB (glycoprotein nmb)
- GPX2 (glutathione peroxidase 2)
- GRB7 (growth factor receptor bound protein 7)
- H2BC5 (H2B clustered histone 5)
- HLA-DRA (major histocompatibility complex, class II, DR alpha)
- HLA-DRB1 (major histocompatibility complex, class II, DR beta 1)
- IFI27 (interferon alpha inducible protein 27)
- IFITM1 (interferon induced transmembrane protein 1)
- ITPR3 (inositol 1,4,5-trisphosphate receptor type 3)
- KMO (kynurenine 3-monooxygenase)
- KYNU (kynureninase)
- LCN2 (lipocalin 2)
- MAMLD1 (mastermind like domain containing 1)
- NR0B1 (nuclear receptor subfamily 0 group B member 1)
- NTS (neurotensin)
- PLAU (plasminogen activator, urokinase)
- PNOC (prepronociceptin)
- RGS1 (regulator of G protein signaling 1)
- SIK1 (salt inducible kinase 1)
- TMEM158 (transmembrane protein 158)
- TNFAIP6 (TNF alpha induced protein 6)

Down-regulated or lower (44):
- PLCB1 (phospholipase C beta 1)
- ADCY1 (adenylate cyclase 1)
- FHL1 (four and a half LIM domains 1)
- SCGB2A1 (secretoglobin family 2A member 1)
- KRT7 (keratin 7)
- LOX (lysyl oxidase)
- RNASE3 (ribonuclease A family member 3)
- KRT14 (keratin 14)
- SPINK2 (serine peptidase inhibitor Kazal type 2)
- VCAN (versican)
- KCTD12 (potassium channel tetramerization domain containing 12)
- EFEMP1 (EGF-like fibulin extracellular matrix protein 1)
- LEPR (leptin receptor)
- MYH10 (myosin heavy chain 10)
- NID1 (nidogen 1)
- IGHM (immunoglobulin heavy constant mu)
- GATA3 (GATA binding protein 3)
- SLC14A1 (solute carrier family 14 member 1 (Kidd blood group))
- CRYBG1 (crystallin beta-gamma domain containing 1)
- CCP110 (centriolar coiled-coil protein 110)
- GNA15 (G protein subunit alpha 15)
- MYOF (myoferlin)
- SYBU (syntabulin)
- ADGRL2 (adhesion G protein-coupled receptor L2)
- RUNX1 (RUNX family transcription factor 1)
- VAV3 (vav guanine nucleotide exchange factor 3)
- S100A2 (S100 calcium binding protein A2)
- CFD (complement factor D)
- LEF1 (lymphoid enhancer binding factor 1)
- ADH1B (alcohol dehydrogenase 1B (class I), beta polypeptide)
- ALDH1A3 (aldehyde dehydrogenase 1 family member A3)
- CD36 (CD36 molecule (CD36 blood group))
- THBS1 (thrombospondin 1)
- CDC42EP3 (CDC42 effector protein 3)
- RNASE2 (ribonuclease A family member 2)
- ACSL3 (acyl-CoA synthetase long chain family member 3)
- TBX2 (T-box transcription factor 2)
- SCGB2A2 (secretoglobin family 2A member 2)
- TPM2 (tropomyosin 2)
- GSTT1 (glutathione S-transferase theta 1)
- ATP1A2 (ATPase Na+/K+ transporting subunit alpha 2)
- JADE2 (jade family PHD finger 2)
- NPTX2 (neuronal pentraxin 2)
- NEBL (nebulette)
